Organism: Homo sapiens
Source: Harmonizome dataset CMAP Signatures of Differentially Expressed Genes for Small Molecules
Set type: small molecule perturbation
Association: gene-small molecule associations by differential expression of gene following small molecule perturbation
Measurement: gene expression by microarray

Increased expression (100):
DNAJB4, NXN, PRPH, HEY1, CCDC68, ZDHHC11, CLMN, DEGS1, PCDH9, MMD, ANG, ATOSB, CLGN, AHNAK2, RAB3A, ARMCX2, PPM1E, ALDOC, MITF, FSCN1, DUSP10, SELENOP, CDKN1C, SERPINB9, IL21R,
MAP1B, GTF2B, DNAJC12, GRK5, CSRP2, TUFT1, TBC1D19, SLCO4C1, PTPN1, MBNL2, GABBR1, SPTAN1, LIMA1, GLRX, FYN, CRISPLD2, RPS6KA5, TENT5C, CFAP69, ADD3, DPYSL4, PPP2R5B, MAPRE2, PIK3CD, HPX,
HOXA1, JAKMIP2, KIF5C, ZNF224, ZCCHC24, RNASE4, RUNDC3B, SIRT4, SAT1, GEM, TXNIP, ST3GAL5, MARK4, SH3GL3, EPOR, RND1, LYST, ZNF778, ITPR1, SLC17A7, NPIPB3, EFNB3, NPC1, CYP46A1, SLC30A3,
CYLD, STON1, DNAJC6, RGL1, DHRS2, STXBP1, FKBP1B, STARD5, HMOX1, DLX2, CDKN2D, ZNF204P, SERPINI1, CXADR, RGS2, KIAA0513, TBXA2R, FARP2, TUBA4A, NEAT1, WDR19, ADM, CORO1A, STK17A, ACSBG1

Decreased expression (100):
MSL1, ZNF254, GATB, ALKBH4, ADNP, RWDD3, ZNF692, BRINP3, AP5S1, NSMAF, GPR87, MRM1, C9orf40, CHMP6, TRIM8, GATA3, STC2, HYAL2, ATAD3A, GINS3, ARHGAP11A, XBP1, IRS1, MYC, SCAF8,
EFNA1, EXOSC10, FOXD1, FOXA1, ZIC1, EGR3, PRNP, ADGRA3, MCM9, INHBB, AMIGO2, TMEM62, NME6, CALHM2, SNHG3, ZHX2, PLPP2, ZNF787, CBR3, NMI, SREK1, YJU2, TSKU, POGK, DNAJC13,
KLHL27, PHLDA3, MED15, TRIM16, REV3L, GTF2I, UCK2, RXRA, KCTD15, USP21, SLC12A7, DEAF1, TAF15, C2CD5, SLC25A15, CTCF, RPRD2, ESRP2, ZNF253, GDAP1, TRIB3, MEPCE, SCRN1, DKK1, PTPN9,
THAP1, ERN2, BANP, TLCD3A, KEAP1, COIL, CYP26A1, P2RY6, SEMA4C, METTL8, RASGRP1, TARBP2, KCNF1, SLC29A2, TUBA3C, ARHGEF5, NUAK1, CCND1, SMG9, IRX5, CBFA2T3, ACKR3, WDR13, WDR74, SETD1B

Set: trichostatin A-2639
